Organism: Homo sapiens
Source: Enrichr library RummaGEO DrugPerturbations 2025
Set type: genes differentially expressed after treatment with a drug or compound
Resource: https://rummageo.com/

Up-regulated or higher (756):
ABCA3, ABCA7, ABCC3, ABHD14B, ABHD16A, ABHD4, ABHD6, ACAP2, ADAMTS5, ADAR, ADCY6, ADM2, AFTPH, AGBL5, AHCYL2, AHI1, AHR, AIFM2, AJUBA, AKAP10, AKAP8L, AKIRIN1, AKNA, AKR1B1, ALAS1,
ALDH2, ALDH3B1, ALDH5A1, ALG2, ALKBH5, ALPK1, AMFR, ANGPT1, ANKRA2, ANKRD12, ANKRD42, ANTXR1, AOC2, AP1AR, APH1B, APOA4, APOD, ARHGAP45, ARHGAP5, ARHGAP9, ARHGEF2, ARMC9, ARRDC1, ASAH1, ASB1,
ASNS, ATAD1, ATF3, ATG16L1, ATN1, ATOH8, ATP6V0E1, ATP6V1C1, ATP6V1G1, ATXN1, AVPI1, BAMBI, BCL2L11, BDNF, BEST1, BEX2, BLCAP, BMP2, BMP8A, BNC1, BORCS5, BTBD3, BTF3L4, BTG1, BTG2,
BTRC, C1S, C22orf23, C2orf42, C5orf22, CAAP1, CABCOCO1, CAPN7, CARD16, CASP1, CASP4, CBFA2T2, CBX4, CBX6, CBX7, CCDC14, CCDC171, CCND2, CCPG1, CCSER2, CD44, CD46, CD55, CDPF1, CDYL,
CEACAM19, CEBPB, CEBPG, CEP104, CEP120, CERS6, CES2, CFAP73, CIAO1, CITED2, CLCF1, CLCN3, CLCN4, CLDN1, CLIP1, CLIP4, CLN5, CLN8, CMBL, CMKLR2, CMTM6, COBLL1, COL20A1, COL4A5, COQ9,
COX7A2L, CPE, CPSF2, CPZ, CREBRF, CREG1, CRYBG2, CSGALNACT1, CSGALNACT2, CSRNP2, CTF1, CTSD, CTSF, CTSO, CYB5D2, CYFIP2, CYSTM1, DAB2, DCAF10, DCAF17, DCAKD, DCP1B, DDIT3, DDR2, DDRGK1,
DDX10, DENND4A, DENND5B, DEPP1, DHFR2, DHRS7, DHX36, DIRAS1, DMWD, DNAI4, DNAJA3, DNAJC1, DNAJC4, DNAL4, DNPEP, DPF2, DTNA, DUSP6, DVL2, DYNLL2, DYRK3, DYSF, EAF1, ECH1, EDA2R,
EFR3A, EIF1B, EIF4G3, EIF5A2, ELL2, EMC3, EMC7, EML2, ENTPD4, EPAS1, EPB41, EPB41L5, EPHA4, EPHX1, ERICH2, ERMARD, ERN1, ESRP1, ETS2, EXOC6B, EYA4, F2RL2, FAM135A, FAM219B, FAM222B,
FAM228B, FAM43A, FAM91A1, FASN, FBXL17, FBXO10, FBXO22, FBXO42, FBXW11, FBXW4, FGF13, FLRT2, FLYWCH1, FNDC3A, FOXC1, FOXF1, FOXF2, FTH1, FTL, FUCA1, FYRD1, GAA, GABARAPL1, GADD45A, GALC,
GALM, GATA6, GATAD1, GBA1, GBE1, GCC1, GDE1, GDF15, GFPT1, GHITM, GLCCI1, GNAI1, GPBP1L1, GPER1, GPNMB, GPR63, GPRASP1, GPRC5A, GRB10, GRHL3, GRIPAP1, GTF2IRD1, GZF1, H1-2, H2AC6,
H2BC12, H2BC21, H2BC4, H2BC5, H3-7, H3C7, H4C15, HACL2, HAX1, HBA2, HCN2, HEBP1, HECA, HEXA, HEXIM2, HINT3, HIPK3, HLA-E, HOOK2, HS6ST1, HSDL1, HSDL2, HSPA13, HSPA4L, HSPA9,
HTR7, HYAL3, IARS1, ID2, IDH1, IDS, IFNGR1, IFRD1, IGSF8, IL17C, IL18R1, IL31RA, IL3RA, INHBE, INKA2, INTS15, IQSEC1, IRF1, IRF2BP1, IRS1, ISCU, ITPKC, IVD, JADE2, JAG1,
KAT14, KCNMB3, KCP, KDM6B, KDM7A, KEAP1, KLF4, KLHL24, KLHL27, KLHL5, KSR1, KYNU, LACC1, LACTB2, LARP6, LCN9, LDAF1, LDB2, LEMD2, LEPROT, LEPROTL1, LHFPL2, LNX2, LOC102724428, LOC102724560,
LRATD2, LRIF1, LRRC1, LRRC37A3, LTAP1, LURAP1L, LYNX1, LYPLAL1, LYRM7, LYRM9, LZTS3, MAFG, MAMDC2, MANBA, MAP1LC3B, MAP4K3, MARS1, MAST3, MBD1, MCFD2, MDM2, MEGF9, METAP2, METRN, METTL25B,
MFAP3L, MFAP4, MFHAS1, MFSD1, MGST1, MIGA1, MITF, MIURF, MKNK2, MKX, MMAB, MMP1, MOAP1, MOCOS, MORN4, MOSPD1, MPPE1, MPZL1, MTHFD2, MTMR3, MTNAP1, MTO1, MTURN, MXD1, MYLIP,
MYPOP, N4BP2L1, NAAA, NAALADL2, NADK2, NALF1, NAMPT, NARS1, NATD1, NBR1, NCDN, NCKAP1, NCOA7, NDFIP2, NEK11, NEK9, NFE2L1, NFE2L2, NFX1, NIBAN1, NINJ1, NIPA1, NIPAL3, NKAP, NPAS1,
NPC1, NPDC1, NPTXR, NR1D2, NR3C1, NR4A3, NRG1, NSMCE3, NT5C2, NTPCR, NUDT16, NUDT4, NUDT9, NXN, OCIAD1, ODR4, OGA, OLAH, OLR1, OPN3, OSGIN1, OSGIN2, OSTM1, PACC1, PAFAH2,
PAMR1, PARP6, PAWR, PCBD2, PCDHB16, PCDHGA7, PCGF5, PCK2, PCMTD1, PCNX2, PCYOX1, PDE1C, PDE4A, PDE4B, PDPK1, PEDS1, PEG3, PELO, PERP, PEX12, PFKFB2, PGPEP1, PHLDA1, PHLDA3, PHLDB3,
PIGV, PIR, PLCB4, PLEKHH2, PLK2, PMS2, PNPLA2, POLR3E, PPIP5K1, PPM1D, PPP1R10, PPP1R15A, PPP1R2, PPP1R26, PPP1R3C, PPP1R3F, PRDM11, PRDX5, PREPL, PRKAB1, PRKAB2, PRKCE, PRKN, PRNP, PROS1,
PRRG1, PSAT1, PSG4, PSPH, PTCHD4, PTGDS, PTGR1, PTPRM, PTPRN, QSOX1, R3HDM2, RAB12, RAB29, RAB33A, RAB36, RAB3IL1, RAD50, RAPH1, RASGRF2, RASSF8, RBCK1, RBM18, RC3H2, RCAN1, RDH10,
RETREG2, RETSAT, RFK, RGS2, RHBDD1, RIMOC1, RIOK3, RIPOR3, RMND5A, RND3, RNF10, RNF141, RNF146, RNF167, RNF170, RNF187, RNF19B, RNF41, RNF6, RPRD1A, RPS6KA2, RPS6KA6, RRAGB, RRM2B, RSPH3,
RTL5, RTL9, RTN4, RUSC2, SALL1, SAMD5, SAMD9L, SAP30L, SARAF, SCO1, SEC14L2, SEC63, SEL1L, SEL1L3, SEMA3B, SENP5, SERINC1, SERPINA3, SERPINE2, SESN2, SETDB2, SEZ6L2, SFTPA2, SGCG, SGSH,
SGTB, SHOC2, SIK2, SIK3, SIPA1L2, SKIL, SLC12A6, SLC12A7, SLC12A8, SLC16A1, SLC16A14, SLC16A6, SLC22A4, SLC23A1, SLC25A37, SLC25A4, SLC26A2, SLC31A1, SLC33A1, SLC35E1, SLC35F6, SLC38A1, SLC38A9, SLC3A2, SLC40A1,
SLC41A1, SLC46A3, SLC48A1, SLC6A9, SLC7A11, SLC9A1, SLFN5, SLITRK6, SMAD9, SMCR8, SMIM13, SMIM34, SMOC1, SNAPC1, SNRPN, SNX19, SPART, SPATA18, SPDYE14, SPIN3, SPIRE1, SQSTM1, SRXN1, ST7L, STC2,
STIM1, STK38, STOM, STXBP1, SUCO, SUPV3L1, SVIL, SYDE2, TAF3, TAS1R3, TAS2R5, TATDN3, TAX1BP1, TBCK, TBXAS1, TCEA1, TCEA2, TCF21, TDO2, TENT5A, TERF2IP, TEX264, TFPI, TGFB2, THAP2,
THAP6, TIGAR, TIGD2, TIGD5, TIMM10B, TIMP1, TK2, TLCD2, TLCD5, TLK1, TM6SF1, TM7SF3, TMBIM6, TMEM140, TMEM167B, TMEM17, TMEM184C, TMEM187, TMEM200C, TMEM267, TMEM268, TMEM35B, TMEM38A, TMEM38B, TMEM59,
TMEM79, TMEM80, TMTC1, TMX4, TNFRSF10B, TNFRSF10C, TNFRSF10D, TNPO1, TOB1, TOGARAM1, TP53INP1, TPRG1L, TRIAP1, TRIB3, TRIM22, TRIM23, TRIM35, TRIM38, TRIM4, TRPV1, TSC22D1, TSNAX, TSPYL1, TTC14, TTC17,
TUBE1, TUSC2, TUT4, TVP23B, TWSG1, TXNRD1, TYSND1, UBE2H, UBL4A, ULBP1, UNC5B, USP46, VAMP2, VDAC2, VLDLR, VPS37A, VPS41, VPS8, VSIG2, VWA5A, WARS1, WASL, WBP1L, WBP2, WDR11,
XIAP, XPC, XPOT, YIPF1, YIPF4, YIPF6, ZBTB4, ZBTB48, ZBTB7B, ZC3H6, ZDHHC24, ZER1, ZFAND3, ZFAND5, ZFP3, ZFR, ZFTRAF1, ZFYVE16, ZFYVE9, ZHX2, ZKSCAN5, ZMAT3, ZNF181, ZNF213, ZNF219,
ZNF23, ZNF25, ZNF28, ZNF319, ZNF32, ZNF320, ZNF322, ZNF329, ZNF365, ZNF37A, ZNF397, ZNF436, ZNF48, ZNF517, ZNF528, ZNF561, ZNF584, ZNF605, ZNF606, ZNF667, ZNF691, ZNF717, ZNF746, ZNF761, ZNF768,
ZNF773, ZNF804A, ZNF862, ZNHIT6, ZRANB1, ZSCAN18

Down-regulated or lower (1441):
TENT4A, BRD9, RBM10, SORCS2, SLC20A2, PRPF38B, RRM1, UCK2, ESPL1, AURKA, TUBB, NRIP3, LDHA, EXTL1, ARPC3, GPAT4, HADH, TPST2, COMMD10, NDUFS2, HBE1, GIPC1, MTCL1, UAP1, HRNR,
PRRX1, KCNH8, ECM1, EZH2, MRPL15, ARL4C, MMS19, HNRNPC, LRRC8C, ECT2, ITGA3, PTPRB, GNB1L, EEF2, ARSI, TYMS, CKAP2L, RAD54L, AKAP12, MNMIP1, DENND3, TEDC1, HYI, HELLS, TPGS2,
SMAP2, ACTA2, RPSA, SDF2L1, RFC2, PCOLCE, ABHD11, YIF1B, NUP85, EHBP1L1, RPS8, TBC1D22A, SLC4A8, PTP4A2, RELB, TIMELESS, SEC23A, C12orf75, APPL2, ABCB8, TMSB4X, MACROH2A1, DARS2, RPUSD3, DCLRE1B,
TMEM132A, MVB12A, CHAF1A, ZNF300, PI4K2B, GNB4, ESD, ZDHHC13, GTSE1, SPTLC2, ZNF83, ASL, STMN3, BRCA2, HNRNPDL, RPL13A, PLEKHG3, MRFAP1, UBQLN1, RASSF1, WNK4, FUT8, USP32, RIN2, TOP2A,
LLGL1, CPSF1, PFN1, GINS4, ADD3, PDIA3, SND1, ADAMTSL1, LOC112694756, CD151, TMX1, NME2, GOT2, TRIP13, CAPN1, KNTC1, EIF4E2, CDT1, ABCB7, SIPA1L3, COL1A2, QARS1, ARHGAP11A, POLK, MARCKSL1,
KIF11, CTDSPL2, IDH2, DAXX, P2RX4, FGFR1, CD68, APOBEC3B, SACK1D, POU2F2, HMMR, CAVIN1, DSCC1, PKMYT1, RPL7A, COL3A1, SNCAIP, WNT2, RPL39L, EXT1, MOV10, ZNF511, BIRC5, SLC37A3, NTAN1,
TICRR, AP4M1, MYO9B, PDIA6, ZMIZ2, HNRNPA2B1, TAGLN2, CLIC1, RNASEH2A, TIPE1, AMPH, TRPV2, NAP1L1, JPT1, FBLIM1, FBLN7, MKI67, CENPU, SNRPF, PAQR4, CHEK1, SYNCRIP, RANBP1, CHORDC1, DCK,
MCM3, RBM12, NES, UNC13D, TCERG1, DDHD2, BZW2, DARS1, HDAC3, P4HB, COX20, GRAMD2B, CDK14, SERPINB7, CEP152, STK39, PPARG, SOAT2, AP1M1, LDLRAD3, DEPDC1B, STING1, MPHOSPH9, FKBP3, WDR54,
INSIG1, SENP7, SLC17A9, SF1, DNAAF5, PFKL, ANO8, HIC1, IMMT, GNPDA1, CFL2, COL8A1, PDHB, FGF1, RPL4, MYBL2, GMNN, MEIS1, YBX1, ESCO2, SAAL1, ITGA4, YWHAZ, PPIL2, SMARCA1,
MRPL16, RFXANK, SGO1, THOC3, WRAP53, DRG2, BCKDHA, FDPS, CARD10, MAMLD1, DSE, PARVB, LRRN3, CDC20, PPP1R14B, MAP4K5, MANF, SUN1, IFITM2, SEMA6D, NELFB, RPL10A, MTBP, VPS72, MCM5,
FSCN1, POLR1A, ITGA5, PWP1, IMPA2, PPA1, PSMA7, PPIC, TXNDC15, VRK1, KDM2B, ILK, STK25, MORF4L2, YWHAE, DNMT1, ENO1, BTN3A2, CCT8, KIF20B, GDI2, KCTD3, ARHGAP22, OAT, CNN2,
ADPRS, MYL6, PSMD3, CHAF1B, LCTL, ZNF22, GYS1, TRIM28, PDLIM5, TMPO, ETS1, MYO1B, IKBKE, NCAPG2, NECTIN2, TAC4, SHCBP1, B4GALT2, GNG5, ST6GALNAC5, SLC19A1, TPM3, TMSB10, F2R, VEPH1,
TTYH3, FOXM1, GABPB1, BARD1, LARP7, RRM2, DNMT3B, SARS2, SOAT1, CLMP, SLC16A3, EXTL3, SORBS3, PRPS1L1, P3H4, RPL36A, GSPT1, CTNNAL1, HDLBP, ADAMTS7, NAV2, KCTD10, RTL3, ANXA3, PPP2CA,
C4orf46, KHDRBS1, IGF2BP2, SMARCC1, RAD18, MGLL, RCN3, WEE1, FBLN1, SOX11, C6orf132, UXT, B4GALNT1, KDELR3, MPDU1, UBE2Q2, SSR2, YWHAH, DIP2A, COPS6, EIF5AL1, EHD4, EEF1G, ZYX, RPL18,
SRRT, HACD1, ADAMTS2, ITSN1, RPA3, TCF7L1, SRSF4, PUS7, UBE2E3, DBN1, PTGER2, TMEM130, SLC6A6, CFDP1, PXYLP1, RRAGA, GNG2, POLD1, GANAB, DHCR24, FRG1, MRPL35, SRSF2, PPIF, SRSF7,
CAVIN3, MFAP2, CAMK4, RAD54B, NUDT1, IMPDH1, HYLS1, METTL9, XPNPEP1, CENPF, ARNT2, MAML1, VPS16, XRCC3, MAGED1, VEGFC, APEX1, PABPC1, ETF1, KDELR2, UGP2, MTFP1, CORO6, PPIA, ATAD5,
BAALC, SPC24, DOT1L, RAP1GAP2, UBA6, ECE1, AMY2B, ZNF207, SNF8, PPP4C, PTTG1, DERA, UBE2V1, ELOVL5, KRT18, HAS2, SUB1, SESTD1, TUBB3, S100A4, STK17A, DTYMK, PHKB, GLO1, ANXA11,
MPND, TMEM200A, CCDC50, PDXK, PSMC3, MMS22L, BCKDK, PCLAF, HLTF, SFXN1, YEATS4, HNRNPM, POGLUT3, C21orf58, PICALM, B2M, SH3D19, WNT5B, MACROH2A2, CDCA4, PIMREG, DDX1, FAM111B, MRPS27, CHD3,
NSD2, KIF20A, PSMB2, AURKB, FPGS, SUMO1, MOXD1, SNRPA1, SFXN2, GALK1, PAK4, RECQL4, GLIPR2, SERPINH1, MXD3, DHX15, CEP295, CENPH, CALHM5, RPS3, SERBP1, LSM7, IL17RE, RBX1, BRIP1,
FAM111A, NNT, STMN1, RPL5, HDAC7, SEC13, CCNB2, LGALS1, SH3GL1, NAB2, ACTR1A, MRGPRF, NUCB1, TBCD, TTLL10, DTL, NUP54, RACK1, EMP1, VARS1, GRPR, PSMD11, GTF3C2, RPS2, RPS29,
COL27A1, OGFOD3, TELO2, PROC, MAP7D1, LIMD2, AMPD2, S100A10, BMS1, EVA1A, NUSAP1, SEC61G, SLC25A3, LMNB2, CCDC71, HNRNPA3, CBX3, SRPK1, WDHD1, ARHGAP33, SUN2, SF3A2, CENPE, JPT2, HOMER3,
RAB1B, LDLR, INF2, CLEC14A, USP13, NID1, CAPZB, USP4, PSME2, STMP1, MEX3D, CSPG4, SLC39A7, NAGA, KLHL23, DNMBP, VCP, FUS, VDAC1, ACLY, DPP9, ARF6, GALNT6, OSBPL5, CPNE1,
MTA1, JUN, PAPSS1, JMJD8, CD248, BUB1B, BUB3, PSD4, ASF1B, TUBB6, CCDC138, ADSL, KIF22, ANKRD13A, ADAMTS12, UACA, NRAS, PTPRF, MGAT5, RPS21, KNL1, NCAPH, ZGRF1, DBI, KIF2C,
KPNB1, GGH, FAAP100, SMARCB1, RBL1, GINS1, CDC6, PHB2, DYNC1I2, ALDH1B1, RFC3, HECTD3, NRM, MVP, SYTL2, EIPR1, TOP2B, MYADM, TRIM14, PDSS1, APH1A, MED22, ARL6IP1, MORF4L1, TIAM1,
TRIM59, FMNL3, CDC7, FRMD4A, OPTN, SHPK, ATP11C, NREP, CDCA2, SLTM, HPS3, CAPZA1, DDIAS, MANEA, ARHGAP10, FKBP11, MCM7, HNRNPAB, IGF2BP3, SMC4, PLOD1, SEMA4B, MCM6, MGMT, PCBP4,
IQGAP3, TPX2, WDR1, SHROOM2, FAM110A, DOCK5, TMEM165, SRR, YES1, ASPH, SORD, RAI1, FURIN, MYL12A, MAP3K7CL, CANT1, ASXL1, P3H1, PTMS, YWHAB, AEBP1, SRSF10, TCF7L2, CYB5B, TPI1,
SSRP1, RFC5, AK2, KANTR, LBR, RAB33B, PCBP1, EFNB2, TFDP1, P3H3, MYCT1, ETFA, EIF2A, SAPCD2, POC1A, ZDHHC7, DBF4, RPS24, IKBIP, POTEF, RPS25, DAG1, TMED9, MAD2L1, CBX1,
GPR161, COPA, CDK7, RTTN, THY1, KIF4A, IL32, GALNT2, XRN2, ILF3, COL1A1, ACTR3, ITGB3BP, PIF1, FKBP5, LY6E, SHMT1, PDGFRL, NEURL1B, HSPA12A, DYNLL1, BMP1, COL6A1, LOXL1, MAPRE2,
KIF18A, FRMD6, HGH1, ITPA, CDH4, FANCD2, NCAPG, CNTRL, H2AX, CHID1, XRCC5, ACTR2, PRR11, RPL27A, RAVER1, RPS15A, CBR3, ARHGAP19, TIMM13, PPP1CA, TPM2, PGM3, MAP3K14, GSDMD, PSMA2,
RRBP1, LMNA, RAMP1, VIM, NFKB2, BCAR3, AMOT, PBX2, CCDC34, CSRP2, VEZT, HMGB2, DHDDS, TDP1, SDC1, CCDC15, FABP5, SOD3, CHTF18, POLA1, CD276, COX7C, IDH3G, PLPP6, UHRF1,
CDC23, TUBA1A, CLSTN1, TPM4, KIF3C, CD82, NFIX, TK1, CSDC2, RFWD3, PKN3, PTMA, LMNB1, KHSRP, RUVBL2, RASA3, EMILIN1, SLC25A5, TRAM2, RFX8, CCT2, TRA2B, HNRNPD, PTGES2, TOPBP1,
HNRNPU, MRE11, SEMA3D, RAD21, CDC25B, NTSR1, P4HA2, ZNF367, ARPC1A, ITPRIPL1, CKS2, DLGAP5, ROMO1, GABBR2, DPYD, CNIH3, HMOX2, RNASE1, CKS1B, SNRPA, LAYN, MPST, GNAI3, SPOCD1, FTSJ1,
TMEM44, H3-3B, CARHSP1, TRIM21, ITGBL1, SNRPE, NONO, DEK, TJP2, PLK4, SLFN11, RPL36AL, ACOD1, LAPTM4B, MSH2, BCAM, PHLDA2, EIF5, SEC61B, PIEZO1, U2AF1, YJU2, MELK, PLIN3, PKN1,
VSIG10, CBX2, TCF25, UBE2N, RECQL, TRHDE, MATN3, NCAPH2, RAB13, ARHGAP18, RPL23, TWIST2, ARHGEF40, VDAC3, OSTC, PSMC1, ZC3H7A, CD9, HNRNPL, FKBP10, IER2, AUNIP, NDC80, HSPB1, PITRM1,
RACGAP1, ANPEP, CORO1C, DNM1L, TMEM18, ZWINT, TECR, LRRC45, PFAS, APEH, MT1E, PLEKHO1, HMGB3, MARCHF4, TRIP6, ADAMTS6, MARK3, TEAD2, MAPKBP1, MYH10, ATP5MC3, SCARA3, PPP1R13L, KDELR1, SRI,
GIPC3, CLTC, SEMA3A, SEMA5A, TUBB4B, NRGN, SPIN4, SEC23IP, SLC43A3, SLX1A, NUF2, RPL35, FEN1, PRPF38A, NFKBIE, DOP1B, BMAL2, PGAP1, ERCC6L, JAM3, DPF3, CHMP1A, FANCG, E2F2, INHBB,
PLP2, PAICS, MRPS24, CENPA, ANP32A, MIS18A, DDX41, PYCR3, GLUL, SIPA1, WDR41, CTNNBIP1, KLF10, TENT5B, GEN1, SPATS2L, TANGO6, SLC37A2, BOK, ARHGDIA, GJD3, NAV1, MTF2, ITGB1, PTBP1,
DYNC2I2, CALR, CALM3, ANXA2, DDX11, TTK, PLCB3, GUSB, ELAVL1, LOXL2, LRRC15, GINS3, EEF2K, DSN1, BORA, TNNC1, LMOD1, NASP, GPRIN1, TSPAN14, TSLIG3B, SUCLG2, RGMB, RGS10, AGRN,
PCDH7, DAZAP1, GSTP1, KPNA2, STARD8, SLC35H1, ITPKB, ADRA1D, EMP3, NFKB1, CARM1, PRIM2, BLMH, PHLPP1, SEPTIN10, EMP2, CNPY4, MCRS1, DRAP1, PSRC1, EZR, PPP3CA, WDR76, EPHB2, NMRAL1,
PITPNB, CCNB1, BUB1, DPYSL3, ZMYND8, NDST1, TEAD4, RPL12, CEP55, SH3PXD2B, SHKBP1, CEMIP, RBMX, RPL34, ANXA6, EML4, VCL, CDC25C, CD99, AK5, DNAJC22, ERCC1, RNF115, DCN, CCDC18,
NNAT, SFRP1, ANO1, BTN3A3, USP1, RMI2, CDKN2C, XRCC2, NLRC5, TUBB2A, SOX9, ACTG1, LASP1, LDHD, ENOPH1, PAFAH1B3, SH3BP2, KRT15, CIP2A, PSMB4, H2AZ1, COPB2, ENY2, RAD51, MYL9,
NRP1, TROAP, ANLN, UBE2C, ATP5F1A, RPL3, SNCG, NR2F2, EIF3L, CENPK, ELAC2, SFXN3, HMGA2, PYDC1, SGO2, TCIRG1, RPL27, CENPO, TCF19, OAS3, PARP1, PSMD2, KIFC1, POLE2, GRSF1,
CNN3, CDCA7L, NUCKS1, ALDH18A1, HDGF, CLEC11A, RNF5, FAM180A, SAMHD1, RPS23, GAPDH, S100A6, ATP5F1C, CCNF, RAB35, PPP2R5C, NAPRT, ARHGAP1, HSP90B1, MAP3K6, LRIG3, YWHAQ, TRIOBP, COG1, CELF2,
EHD1, P4HA1, PXDN, NUP62, SRSF3, STK17B, RAC2, CDCA5, PCDHGA12, VANGL1, HMGN1, LRIG1, SACS, IL7R, DUT, GTF3A, SRBD1, RPL8, MFSD2B, EEF1D, PHETA2, ADH5, SEPTIN9, MEX3A, ARHGEF1,
HMG20B, KDM1A, RAB8A, CORIN, H2AZ2, RAB34, RHOA, CAPN2, PDLIM1, S100A9, HDGFL2, PXMP2, GNAI2, NFE2L3, IQGAP1, CNN1, RPS11, S100A13, HNRNPR, HNRNPK, RPL29, CENPC, RTL8B, GMPPB, HNRNPA1,
GBP1, CENPI, SEC61A1, VPS51, NUAK2, PMM2, LIX1L, PDPK1, DMAC2, OGDH, PSMD13, RBM3, PDIA4, CPED1, CDCA8, CDKN3, FANCA, RCAN3, TXNIP, PRMT1, TACC3, PPRC1, IVNS1ABP, MICAL1, NDC1,
DOCK11, MYO19, SCLT1, AKT2, CEP128, SRP68, EPHB4, MMP19, SEPTIN7, CHD1L, CFAP20DC, PARPBP, ACSL4, RPS7, ACTR1B, KIF15, PTGES3, ARCN1, SPAG5, TTC38, MYH9, EXOSC10, TUBA1B, KCNS3, SBNO2,
PDLIM7, SMURF2, TWF2, CS, SMAD3, EME1, FIRRM, PDHA1, NPTX1, DDX50, MCUB, CHTOP, MEAK7, PBK, EHD2, OST4, U2SURP, BZW1, RHOG, EFHD2, MGST3, BLM, CDK1, ADGRL4, PRIM1,
THBS2, ASPM, TLNRD1, NELFCD, AACS, KLF6, PLK1, DBF4B, RHOT2, TMTC4, CEP78, GINS2, DCUN1D5, ARHGEF39, EPB41L2, HSD3B7, FZD2, PRPS2, ARFRP1, CALM1, NEIL3, KIF14, CACYBP, CYRIB, ODF2,
HARS1, GTF2I, LARGE1, TRA2A, MRPL13, CLSPN, SLX9, OIP5, TXNDC5, ETV1, SMTN, COA1, KANK2, RPS9, ADARB1, TSPAN5, VPS52, SPARC, CCDC71L, ANP32E, TMEM160, KIF18B, FZD1, SLC39A13, MYO1E,
ITGA6, PRC1, GLIPR1, TSR1, RIBC2, CACNB3, G3BP1, TAGLN, ALDH7A1, EPB41L3, SYNJ2, KCNJ8, NCAPD2, IFNGR2, SPATA13, ENPP1, PLS3, ZBTB42, MOGAT2, FADD, PACSIN3, FSD1, RPL11, DDOST, DIAPH3,
SF3B1, HOXB2, ATP8B3, NIPSNAP3A, HNRNPUL1, ZNF266, CPNE2, FZR1, EEF1A1, FOXL1, UBE2T, CABIN1, XRCC1, SLC25A6, PSMC2, GALNT5, HPRT1, CAP1, ACTG2, ITPR3, HNRNPA0, TAFA3, HDHD5, KCTD9, KIF23,
MCM4, SCCPDH, LSM2, MECOM, SEPTIN2, IPO9, TMEM131L, IPO7, CNOT3, TMA16, ERCC2, RFC4, FGF5, MMAB, SERPINB9, FBXO5, RTL8C, MEIS2, RPS6KA4, LRRC59, SWAP70, SEPTIN8, ZWILCH, UCHL5, DHFR,
NT5DC2, TNFSF4, SKA3, SLC20A1, FHOD1, CDC45, TRAF5, ARPC2, INCENP, CASP6, HMGB1, NEK2, FASN, ARTN, MIS18BP1, UBR7, TRIM6-TRIM34, RPL15, SEC24D, THRAP3, HAUS1, CSE1L, CKAP2, NUP93, PPT1,
EIF4H, GPSM2, COL5A1, TOP6BL, RANGAP1, DOCK10, GNPNAT1, PKM, ROBO4, RPS4X, MICOS13, IMPDH2, DBNL, PDAP1, MSTO1, TMEM214, PTN, CCNYL1, PRSS23, HNRNPF, NSMCE4A, PUDP, ATP8B1, CDCA7, PSME4,
COLGALT1, TGFB1I1, MCM10, MB21D2, IER5, RIN1, RBM14-RBM4, FUOM, RPL22L1, VASP, CTHRC1, APAF1, CYFIP1, TMEM51, CCNC, MNAT1, PPIB, HMGA1, ACAD9, SURF4, MAGI3, SRSF1, FBL, MIPEP, ADAM12,
CCNA2, AXL, HJURP, GAS2L3, UNG, HSP90AB1, POLA2, SMYD2, MXRA5, VPS29, MEGF6, PGAM4, JMJD4, PCDHGC3, DEPDC1, RALB, SH3BGRL3, ZBTB2, PAGR1, KLF12, ATAD2, PFKP, APCDD1, ACADVL, EIF3F,
FANCI, SRSF9, PRCP, SRSF6, SKA1, PLEKHG4, C1orf21, SUMO2, PPP4R1, LTBP3, TMED7-TICAM2, PRDM8, DIAPH1, SKA2, PPP2R3A, SSR3

Set: GSE132369,GSE132371 4 V 0 CCCP HUMAN
Study: GSE132369, GSE132371
